Organism: Homo sapiens
Source: Enrichr library LINCS L1000 Chem Pert
Set type: genes differentially expressed after treatment with a drug or compound
Resource: https://clue.io/

Up-regulated or higher (26):
PSPH, H2BC12, ADGRE5, HPGD, IL7R, ADD3, MFAP3L, AGR2, H2BC12L, ITGBL1, H2AC6, SLC35A3, MYLK, H1-2, PDLIM5, RAP1GAP, CDKN1A, SRGN, CDK19, KLF5, SAP30, ASPN, LAMP3, TNFSF10, COMP,
LTF

Down-regulated or lower (25):
- EFHD1 (EF-hand domain family member D1)
- SFRP1 (secreted frizzled related protein 1)
- RARRES1 (retinoic acid receptor responder 1)
- FBXO21 (F-box protein 21)
- CAMK2N1 (calcium/calmodulin dependent protein kinase II inhibitor 1)
- ATMIN (ATM interactor)
- WLS (Wnt ligand secretion mediator)
- ARHGAP29 (Rho GTPase activating protein 29)
- BTK (Bruton tyrosine kinase)
- ANGPTL2 (angiopoietin like 2)
- IGFBP5 (insulin like growth factor binding protein 5)
- IRS1 (insulin receptor substrate 1)
- NRP1 (neuropilin 1)
- EFEMP1 (EGF-like fibulin extracellular matrix protein 1)
- PLAU (plasminogen activator, urokinase)
- WNT5A (Wnt family member 5A)
- CD44 (CD44 molecule (IN blood group))
- CLDN7 (claudin 7)
- RNF167 (ring finger protein 167)
- MAFF (MAF bZIP transcription factor F)
- SNAI2 (snail family transcriptional repressor 2)
- GPM6A (glycoprotein M6A)
- YWHAE (tyrosine 3-monooxygenase/tryptophan 5-monooxygenase activation protein epsilon)
- DDX17 (DEAD-box helicase 17)
- EIF5 (eukaryotic translation initiation factor 5)

Gene set: LJP005 BT20 24H-PF-431396-3.33
